Set: LJP006 LNCAP 24H-PI-103-1.11
Species: Homo sapiens
Database: Enrichr library LINCS L1000 Chem Pert
Set type: genes differentially expressed after treatment with a drug or compound
Resource: https://clue.io/

Up-regulated or higher (114):
TMPRSS2, ACP3, CFB, SECISBP2L, EID1, TARP, IDS, PDIA5, NOP53, MOAP1, ABHD2, H2AC25, LGALS8, SELENOP, COL9A2, RNASET2, SLC25A6, TXNIP, ZKSCAN1, PKD1P1, NKX3-1, LRRFIP1, CTSF, IFT57, LDOC1,
KBTBD11, ZDHHC11, TM4SF1, SEMA3B, FMOD, IDUA, ASMTL, AAMDC, LAMP2, SPDEF, PLEKHA5, CHL1, DUSP4, RPL36, SYNJ2, ZMIZ1, AMACR, GOLGA8A, SPATA20, KLK2, CDKN1C, KLK3, CDC42BPA, CD302, RLN1,
BASP1, ARHGAP6, OGT, GREB1, TARBP1, SLC44A4, COCH, PPP3CA, AMT, SIDT2, LRIG1, FOLH1B, BNIP3L, COLEC12, THBS3, KCNMA1, MSMB, TMEM63A, GOLGB1, MLPH, SAT1, LOC399491, HSP90B1, WDR45, LGALS3BP,
SPOCK1, ABCC4, KLK11, TNFSF10, LOC100272216, KCNN2, TFF3, BCAM, SERPINB6, ZNF91, MAP7, GOLGA8B, ENOSF1, NPDC1, FOLH1, RPL31, FOXO4, SLC4A4, CHN2, LDLR, PTN, ERBB3, GOLM1, IRS2, MERTK,
NEAT1, RAMP1, IGFBP3, INSR, IGBP1, AR, HSD17B11, TPP1, WAC, CREB3L1, H2BC5, NPIPA1, TLR4, LAMA3

Down-regulated or lower (182):
AKR1B10, ANP32E, APOBEC3B, ASF1B, ASPM, ATAD2, AURKB, BIRC5, BRCA1, BTG3, BUB1, BUB1B, CA2, CAV1, CAV2, CCL19, CCNA2, CCNB2, CCNE2, CDC20, CDC25A, CDC25B, CDC45, CDC6, CDCA3,
CDCA4, CDCA8, CDK1, CDK2, CDKN3, CENPA, CENPF, CENPM, CENPU, CEP55, CHEK1, CHEK2, CKAP2, CKS1B, CKS2, CORO1C, CSTA, CXCL10, CXCL9, CYP1B1, DBF4, DCK, DDIT4, DDX39A, DEPDC1,
DHFR, DKK1, DLGAP5, DSCC1, DTL, EBP, ECT2, EFEMP1, ELOVL6, ENO1, ERAP2, ESPL1, EXO1, EXOSC8, EZH2, FANCI, FBXO5, FEN1, FIRRM, FOXM1, GATA3, GBP1, GINS1, GINS2, GLIPR1,
GTSE1, H2AX, H4C3, HELLS, HJURP, HMGB1, HMGB2, HMMR, ID1, ID3, IGL, IL7R, KCNJ16, KIF11, KIF15, KIF18B, KIF20A, KIF23, KIF4A, KMO, KPNA2, LIG1, LMNB1, LMNB2, LMO4,
LPL, LSM4, MAD2L1, MCM10, MCM2, MCM3, MCM4, MCM5, MCM6, MCM7, MGP, MKI67, MYBL1, MYBL2, MYOF, NCAPG, NCAPG2, NCAPH, NDC80, NEIL3, NEK2, NEMP1, NQO1, NSD2, NUSAP1,
OIP5, ORC6, PBK, PCLAF, PCNA, PIK3R3, PIMREG, PLK1, PNP, POLA2, PRC1, PTTG1, RACGAP1, RAD51, RAD51AP1, RANBP1, RFC2, RFC3, RFC4, RFC5, RNASEH2A, RRM1, RRM2, S100A8, S100A9,
SDC1, SHCBP1, SLC7A5, SLPI, SMC2, SMC4, SNX10, SPAG5, SPC25, SPHK1, SRSF7, STC2, STMN1, SUV39H1, TACC3, TGFBR2, TIMELESS, TK1, TMPO, TOP2A, TPX2, TRIP13, TUBB, TUBG1, TYMS,
UBE2C, UBE2S, VRK1, WARS1, YKT6, ZWILCH, ZWINT
